Organism: Homo sapiens
Source: Harmonizome dataset CM4AI KOLF21J CRISPRi Gene Perturbation Atlas
Set type: gene perturbation
Association: gene-gene perturbation associations by differential expression of gene A following perturbation of gene B
Measurement: gene expression by RNA-seq

Increased expression (209):
MS4A8 OXER1 CELA1 P2RX2 PRELP MOGAT3 UBQLNL GMFG CRYGN GSTT2B PSORS1C1 GRAP2 CYS1 QNG1 NFIX ANKRD53 CACNG2 TMSB15C CLEC14A LINC02798 PVRIG CCN6 ITK SIGLEC15 H1-6
TUBB6 SLC6A2 DNASE1L2 AKR1C2 PRICKLE4 ZNF99 GPR55 IGFL4 GJA3 NYAP2 SLC6A1 OR52H1 PAICS OR2AG1 KCNJ4 IL2RA LBX2 KCNK3 BRICD5 S100A5 SYCE3 CRH CD68 TMEM217 MS4A18
PTGER1 SMIM8 NCKAP1L TUBB1 ESX1 FETUB PNLDC1 FAM153A ACER1 SPI1 STX11 SRGN APOBEC3A LMNTD1 IFIT1B PAPOLA CXCL13 DEFB108B IRF2-DT H4C12 IHO1 TEX13D MAJIN GARIN1A NIBAN3
IRAG2 LY6H OR7D2 MYH15 ADGRG1 IL5 GOLGA7B IRF5 DTHD1 IL12RB1 OR2A1 CREB3L3 LSP1 SOAT2 ABCB11 GDF6 PABPC1L2A PGA3 FOXI2 ARMS2 SLC12A3 SPATA31H1 GPR150 CD5L CALHM1
KAZALD1 FAM163B SMIM23 HHATL CSTA TP63 KCNA6 NIM1K KIAA1549 LRRC46 CCDC154 CPZ OR1B1 DMBT1 TBC1D21 CDH19 ENTPD8 ROS1 CYP2D6 CSDC2 CD28 SLC6A20 PTPN20 CHIT1 C20orf144
TIPE2 CYP26B1 PPP1R14C ILF3 C6orf15 IL1A CCL19 MUC17 MUC13 NUTM2D POU3F2 DCST1 KIF19 LPA CDCP2 GPRC5D TCN1 ADAM20 PRAP1 PTCRA TEX36 MNX1 FGF10 CMPK1 SPDEF
POTEF LRRC74A CLCA1 CYP4B1 LST1 B4GALT7 MFN1 NT5M ZNF587 AGBL4 ZNF470 C11orf71 CNP SPINK5 ZFX ARL4A GTPBP2 CPA6 RALGPS2 RRAGA FAM167B CNOT8 SLCO5A1 TERB1 TFB2M
CCDC120 PSMG4 ADD3 GAREM1 SDR39U1 PLN SLC1A1 SCT VDR KRIT1 TMEM269 BPNT1 HSP90AB1 SEPTIN9 WDR77 DOCK5 ARHGAP32 CEBPG UQCRQ DHX37 TENM4 GALNT16 TAPT1 TMEM87B SLC10A3
AAGAB GMPS EIF3I SCRN2 EIF3H STARD3NL PGK1 PIP5K1C ATE1

Decreased expression (95):
CD177, SF3B3, RXRB, CHL1, OPRL1, QTMAN, CPB2, LONRF2, C19orf73, HUNK, C5AR2, TBC1D26, SGPP2, GABBR2, STYXL2, SPATS1, VN1R1, DUSP9, STPG1, MTFR1L, SH3TC2, LRIT3, CATSPER3, ATP13A4, CATSPERT,
ZNF625, ARPC5L, SLC11A1, LOC728743, C2CD4B, PCDHGA7, NEIL1, EFCAB12, CPA2, UPK1B, SORBS3, OTP, GNA15, GAGE10, TMEM161A, MFSD6L, TMEM106C, CIPC, TLCD2, RHOT1, RCN2, GSS, HEY2, LDB1, RFFL,
MPZL1, TPRN, CNNM2, TSPAN10, KRTDAP, CCS, PRR14, SFMBT2, GRIK5, LAMC2, GRWD1, DRAM2, BAIAP2L1, ZNF517, ELFN1, WDR59, PLAAT3, LIFR, AGPAT1, MAP2K2, SUPV3L1, UBE2R2, DGUOK, HNRNPA1L2, TENT5C,
HRH1, CRTAC1, PHKA2, KIAA2012, SMIM41, KRCC1, MTMR9, THAP6, ZNF181, VCL, FLVCR2, ZNF41, RABEP1, BNIPL, ORAI2, FAM219A, TMEM9, UNK, UBL5, SLC48A1

Set: NKX3-1
NK3 homeobox 1. This gene encodes a homeobox-containing transcription factor. This transcription factor functions as a negative regulator of epithelial cell growth in prostate tissue. Aberrant expression of this gene is associated with prostate tumor progression. Alternate splicing results in multiple transcript variants of this gene. [provided by RefSeq, Jan 2012] (NCBI Entrez Gene Database, 4824)
